Organism: Homo sapiens
Source: Enrichr library Diabetes Perturbations GEO 2022
Set type: genes differentially expressed in disease samples or models against controls
Resource: https://appyters.maayanlab.cloud/#/Gene_Expression_T2D_Signatures

Up-regulated or higher (161):
PDE7A, CIDEA, ELOVL6, NR4A2, PUM1, CEBPA, PRKAR2B, TMEM120A, PDE4DIP, LUC7L2, HP, CHCHD6, MAP3K4, ZMYM5, SLC12A6, SPEG, KRT4, ACP5, MPZL2, RPS20, HNRNPA1, LGALS12, TPM1, STRBP, UCP1,
PTGER3, CDO1, NUCKS1, ZBED6, YTHDC1, AGPAT2, TKT, SLC15A2, CIDEC, DMD, HACD2, FGFR1OP2, PANK3, SLC35A2, SOCS2, RIF1, DNAJA2, ACACA, TRIM2, SUZ12, INTS1, SLC25A1, VEGFD, CHMP1B, UBE2B,
MATR3, CEP290, ADIPOQ, CSAD, TMED7, GPSM1, SLC25A25, ASNS, PGD, NPNT, CYP2E1, ABI1, NKTR, ANKIB1, PRP4K, ENHO, PDE3B, VAMP3, PCK1, SPTBN1, UTY, DUSP3, STRAP, CHD8, GBP3,
U2AF1L4, RSBN1, ATRX, DOCK4, YIPF2, GGNBP2, ACVR1C, CFD, TNFAIP2, NBEAL1, RGS2, NEDD4L, ANKEF1, FUBP1, SH3KBP1, SRSF11, SLC15A5, RANBP2, RSRP1, MAST2, FARS2, VMA21, TAF15, CCNL2, INSIG1,
ZEB1, RETN, PPP6R3, SCP2, MAP3K12, GBP2, SOWAHC, PYGL, CARF, MECP2, FABP5, CDADC1, SF3B2, DCUN1D5, BSCL2, EML5, ATF4, DTYMK, NISCH, PAN3, ACLY, CLIP1, HELZ, PHF20L1, COX6A1,
GBP7, FABP4, SORBS1, TSPO, SMOX, HNRNPDL, THRSP, POLR3A, RAB14, RBM39, RFFL, CASP8AP2, TTC14, SLC36A2, HERC4, HNRNPD, THOC1, MTX3, RBM25, AAR2, FASN, SLC1A3, EHHADH, B3GALNT2, CDH4,
NSMF, IDH3B, AHCTF1, IDI1, BRAF, SLC1A5, TBC1D1, CPSF6, RAB2A, PFKFB3, PPP1R12B

Down-regulated or lower (203):
ARIH1, ABCA1, CLIC5, PPM1B, JPH1, SEL1L, CYTH1, ATP1B1, RRAGD, PDCD6IP, TRIM35, TFRC, DNM1L, CILP, MBTPS1, ITGB6, CACNA2D1, LYPLA1, CPEB4, SERINC3, EIF4G1, EPAS1, PCMTD1, FMOD, ATRX,
GOLPH3, AP3M1, SLC41A1, IMMT, ASB15, DNM2, PAH, SERINC1, APOB, ABCC5, API5, MSRB3, NOS1, HSPA9, ABCB7, GPCPD1, COL1A1, ACAA2, HSPB7, TWSG1, YWHAQ, ARG1, PRG4, PHTF2, AHSG,
AXL, FBXL3, LMAN1, RAB18, SMAD3, TEF, TTLL7, APOA2, MAPK14, SEMA3C, FAM20B, YWHAG, XPR1, APOH, RMND5A, INTS8, NCOA4, CCNG1, GC, CCDC50, FABP1, ARHGAP12, ASB18, RNF14, C1QTNF3,
MYBPC1, COL11A1, HSDL2, EMP1, TOP2B, KPNA4, PLG, HIPK3, TIMP2, AMOT, GDI2, EPDR1, APLP2, SLC7A2, PRKACB, ACSL1, ALDOB, FGB, HDLBP, HOOK3, TNKS2, STOM, DYRK1A, PRELP, BHMT,
RMDN1, CNOT7, TRAK2, TPP2, ZFAND5, TOB1, NECTIN3, THBS1, VPS35, APOC3, USP9X, THBS4, GPAM, ZFX, HPX, CAPRIN1, TXNIP, MSN, RALGAPA1, TLK1, EIF4A1, LUM, ITGAV, ASPN, SLMAP,
PPP2R3A, BZW1, ST3GAL2, ATL2, PKIA, MYH7, NEDD4, GYS1, MGP, FAM120A, PMM2, LIN7C, BROX, NRIP1, OPA1, TXNRD1, MTUS1, NR3C1, KPNB1, CD36, TIMP3, OGN, IL6ST, CTNNB1, TDO2,
KPNA1, RGS5, HBP1, APP, FGG, APOF, TNMD, GPBP1, JAK1, PZP, TGFBR2, CPS1, UBA3, VCL, TTR, MSS51, UBE3A, FZD4, FBP1, PDHA1, ATP6V0A1, LIMS1, ANGPTL7, TUG1, ARL5A,
HPD, RAP1B, KPNA3, MAT1A, GHR, ALB, HAMP, SLC44A2, VAMP3, TMED7, IDE, KNG1, SERPINC1, SMOC2, LOX, KDM7A, SERPINF1, TTC7B, APOA1, NR1D2, ERRFI1, FGA, TGFBR1, AMBP, KAT2B,
WIF1, RNF13, CCBE1

Gene list: GSE73036 FatDiet Day42 Mm Chip Muscle
Study: GSE73036
